Silenced gene: ZCCHC14
Species: Homo sapiens
Database: CM4AI KOLF21J CRISPRi Gene Perturbation Atlas, Harmonizome

Up-regulated genes (318):
ABHD18, ABHD2, ACP4, ACTL10, ADAM20, ADAM33, ADAMTSL2, ADAP2, ADGRG3, ADH1A, ADTRP, AJUBA, AKR1C1, ALOXE3, ALPG, ANKRD33, ANO3, ANO8, ANXA8, APOC3, APOD, ARC, ARHGEF38, ASB11, ASPN,
ASTL, AXDND1, AZIN2, BRIX1, BTNL8, C10orf53, C11orf86, C11orf87, C17orf114, C1QL2, C2orf66, C2orf78, C3orf80, C6orf118, CALCRL, CCDC27, CCL25, CD160, CD19, CD209, CD248, CD34, CD46, CDK16, CEACAM8,
CEP295NL, CEP83, CFAP45, CFAP61, CFAP77, CH25H, CHADL, CHIT1, CHRM4, CHRND, CIB4, CIMAP1D, CITED1, CLCN6, COL7A1, COL9A2, COLEC10, CORO6, CPTP, CRHR1, CRYBB2, CT55, CXCR6, CYP26A1, CYP2A6,
CYP2C18, DCAF10, DCAF12L1, DDX20, DDX47, DHPS, DIP2C, DNAAF1, DNAAF19, DNAJB7, DNAJC28, DPRX, DRC2, DRD4, DUSP26, EBF2, EBI3, ECHS1, ECM1, ELFN2, ELOVL2, ENDOD1, ENPP3, EPHX1, EPO,
ERICH6B, ESRRG, FAM180B, FAM3D, FAM43A, FBRS, FMNL3, FPR1, FPR3, FRK, FSTL3, FXYD3, GABRB1, GARIN2, GBA3, GC, GFAP, GIP, GNG8, GOLGA6C, GOSR1, GPR75, GRAP, GREP1, GRIN1,
GSTT2, GTSF1, H1-4, H2AC15, H3-7, H4C6, HBZ, HCN2, HEATR9, HES3, HFE, HGF, HPX, HSD17B13, IDI2, IDO2, IFI35, IGFBP7, IGIP, IL21R, IL2RA, IL36R, IL9R, INHA, INHBC,
INHBE, IRGM, JUN, KATNBL1, KCNA2, KCNE2, KCNJ8, KCNK4, KCNK9, KCTD4, KLHDC8A, KRT10, KTN1, LGALS7B, LOC114841035, LOC124900192, LRRC25, LRRC71, LYZL6, MAFA, MAGEB3, MAN2B2, MAPK15, MDM2, MEGF10,
MFAP4, MGAT4D, MIPOL1, MRAP2, MS4A12, MSANTD1, MTIF2, MUC19, MUCL3, MUSTN1, MYF6, MYH6, MYOM3, NAPSA, NBPF8, NELFA, NLE1, NOD2, NOL3, NOX3, NPB, NPLOC4, NR0B1, NR4A3, NTMT2,
NXPH4, OAS3, OR2AG2, OR2AJ1, ORC6, OSTN, OTP, OXSM, PADI4, PAX7, PCDHA13, PCDHGB7, PDYN, PEBP4, PFDN1, PHOX2A, PIDD1, PIERCE2, PIN4, PLA2G10, POGZ, PPDPF, PROKR1, PRPH2, PTGIR,
PTP4A1, QRFP, RASL10B, RASSF4, RDH16, REEP2, RFC1, RGPD3, RLBP1, RNASEH1, RNASEL, RNF113B, RPL28, RPUSD1, RRAD, S100B, SAT1, SBF1, SC5D, SDR16C5, SELP, SERPINB12, SERPINB4, SFRP5, SH3TC2,
SHMT1, SIAH3, SLC12A3, SLC22A24, SLC2A9, SLC30A1, SLC5A9, SLC7A4, SMC6, SOX7, SPAG4, SPHKAP, SREBF2, SRRM4, ST3GAL4, STARD10, STX10, SULT6B1, SV2B, SYNE3, TAMALIN, TBX1, TBX10, TDRD6, TEX38,
TIAM1, TLR3, TMEM100, TMEM151A, TMEM176A, TMEM196, TMEM63A, TMEM74B, TMEM86A, TMPRSS11A, TOP3B, TP63, TP73, TRAPPC14, TRHR, TRPC5OS, TRPM2, TSHR, TTC29, TTLL6, UCP3, UMODL1, UPK3B, URAD, UXS1,
WAPL, WDR59, WFDC1, WNT8B, WNT9B, XKRX, ZAR1, ZC3H11C, ZFX, ZNF365, ZNF560, ZNF580, ZNF662, ZNF723, ZNF775, ZNF823, ZNF99, ZSCAN4
